CPC005 MCF7 6H-ethopropazine hydrochloride-10.0
Homo sapiens, Enrichr library LINCS L1000 Chem Pert

Set type: genes differentially expressed after treatment with a drug or compound
Resource: https://clue.io/

Up-regulated or higher (18):
ADCY9 BRD3OS CCNH COL4A3 CTDP1 DMAC2 DNMT1 GNB5 H2BC8 ID4 NAXD NOTCH1 NR0B2 OAZ2 RELB SIGLEC8 SPICE1 ZWINT

Down-regulated or lower (8):
ATG3 CACNB1 CASP10 GABRR2 NOLC1 RETREG2 TEDC2 TSPAN6
